Organism: Homo sapiens
Source: Enrichr library L1000 Kinase and GPCR Perturbations
Set type: genes differentially expressed after knockdown, knockout, mutation or overexpression of the named gene
Resource: https://clue.io/

Up-regulated or higher (300):
TDRD1, CCN4, HRH4, RPAIN, RPL13A, NRP2, SP3P, GHRHR, HMGXB3, KIR2DL1, MORC1, ERICH1, PSMF1, NDUFAF5, FBRS, CEP97, FBXL15, TFDP3, GPR25, ROS1, GCNT4, TRPM3, CYP4F12, SAA3P, MIP,
FBXW10B, OR2J2, IGLV6-57, RRH, SCRT1, WDR55, MYCBP, NPY6RP, APOL5, RPL7, PCDHB8, ABCB11, PPFIBP2, USP12, HDAC11, OGFOD2, THPO, ALX3, TULP1, CYP7B1, TCP10L3, ALLC, HCRT, SIGLEC8, ACKR5,
TRIM10, ATXN7L1, ZNF132, MIF, TEX28, BMP10, B9D2, KISS1, USP29, SEMA7A, GBX1, GUCA1A, OCA2, XIST, TSHZ2, BRMS1, DMPK, AKIRIN2-AS1, AANAT, LARGE1, ABI3BP, ATPAF2, RAB8A, CABP2, LPCAT3,
ADAM18, GRTP1, RBM34, POLR2A, TSKS, NOP14-AS1, H2AC15, VPS50, FAM182B, TBP, GSTK1, ST7, STRN, LOC100131825, LOC145678, SERINC3, FOXB1, PKDREJ, HIF3A, ATP6V1D, STK3, SEC14L4, SSTR5, GYPE, ASB4,
TREH, MAGEC2, IRGC, NDST1, ZNF780B, TEX13A, ZXDB, MLX, ARHGAP33, RFX3, CAMK4, NIN, ATP6V0A1, PRPH2, MAN1A2, RCVRN, R3HCC1L, TEX15, PLSCR2, FSCN2, H4C1, SARDH, POU3F3, PPP4R4, PPP2R5E,
RPS6, TSR2, MAPK4, BORCS6, RPL17, ARHGAP35, NEUROG3, CHAT, ITGB1, MYO3A, NRF1, CCT8, MAPRE3, RARB, OTOF, CRADD, HRH2, ESRRA, C5AR2, HTT, DGCR8, CCL25, VRK3, PPIL6, ABCB8,
KIAA0586, PRMT8, ADGRF1, RGS12, CFAP410, TTC9, TMEM94, ADAMTSL2, NEK1, LDB1, ATF7, HNF1A, PRKG1, RENBP, CRYGA, OPRD1, BNIP1, PSKH1, DISC1, HOXA2, TRMO, GRIP1, MAGEL2, GPR173, LOC100129648,
DYNC1LI2, PRDM5, SPTBN5, TUBA8, SDC1, ADCYAP1R1, ADAM5, ATP2B3, SLC9A3, SOCS7, COASY, TTC38, ARSB, MLL4, GNAT1, UBE3A, RAB40A, ERMAP, NR1I3, CDH9, PAK4, PRPS1L1, C19orf73, DNAI2, F2RL2,
RAB7A, RNF121, SPAM1, HS3ST3B1, TPT1, NR2E3, MTMR10, MS4A2, GOLGA6A, HNRNPUL2, ETV3, GIP, RNF17, ZBTB40, RETN, KLHL18, SNTB2, NPVF, PHLPP2, PCSK6, PPIA, ASIP, CYLC1, SFRP5, HMGN5,
H2BC3, STIM1, EFCC1, KIF25-AS1, DKFZP434C153, CNNM2, OR1F2P, PTENP1, KCNQ3, NPLOC4, RBMXL2, SH3PXD2A, TAF6L, MYOG, GPR135, CRX, CHRND, DYNC2LI1, DSTYK, MC3R, NR2C2, C1orf159, FAM153A, ACVR1B, TRGV5,
PFN1, PLA2R1, OR7A17, ASIC3, TULP2, GCM1, F11, TTC22, TLL1, OR1G1, MUSK, OPRK1, LY6G6E, CDKN2A-AS1, NGDN, CCDC82, TP53TG5, IKZF2, SNTG2, OPN1SW, GOLGA8G, IK, EML2, RUNX2, RAB4B,
TMPRSS15, CLSPN, CMA1, GTPBP10, DRD3, PTEN, PSMD9, H2BC14, OR7E19P, CTAGE11P, SCNN1D, RHAG, GRIN1, DCAF1, ZNF154, ARHGAP28, GLB1L, TRMT44, LOC100507284, KRT85, ADAM30, CCDC57, CCNK, CEP43, ENTREP2

Down-regulated or lower (300):
DYM, COA1, CCNI, TCF3, PCYT1B, SLC19A1, UBA52, MDM2, IBTK, LOC730227, FLRT1, ELP6, CYP2U1, ZNF250, CLIC1, H2BC15, KNL1, RPL35, ZIC4, LPA, CNR1, RAPSN, TPT1P8, ZNF682, NRAP,
PRO2964, FBXL18, CMKLR2, EEF2, CNGB3, FBXO40, FLJ13224, ADNP, LAMA4, MMP24, SORCS3, ZNF613, C2CD5, RHO, MTNR1B, L3MBTL1, SLC4A7, CUL3, ZBTB44, KHDRBS1, BLZF1, RFXANK, S100A5, COPE, PF4V1,
G6PC2, PCDHB1, NPEPPS, TM9SF3, ZNF79, TP53TG1, UBE4A, ARHGAP26, METTL2B, LILRB3, SMR3A, UEVLD, ATP5F1D, RASAL2, LAMA1, TUBA1A, OSBPL7, MYH15, ASIC1, PDE12, RPS3A, AFAP1, COLEC10, PCNX2, TACSTD2,
CIITA, IFNA6, ERC2-IT1, HAP1, CDKL5, RAD23B, SHPK, GDAP2, TFIP11, SLC7A10, RHPN1-AS1, HEXA-AS1, LRRN2, TTC19, ZNF14, ZNF493, KIAA0319, LRRTM4, PURG, EIF3F, PHB2, MEX3D, PHKA2, CRYBB2P1, ZNF257,
CCDC22, ZC3H7B, PPIF, SOX1, VENTXP1, BTNL2, NOCT, GRM7, GEMIN8, PKN2, RDH8, PDGFB, ZFR2, PPARD, HOXA3, CFAP70, IL3, PHLDB1, VAT1, FOXP3, FGF22, PPEF2, TMEFF1, SPTBN4, PHAF1,
C3orf36, APC2, FLT1, RPS28, SIRPB1, DUSP8, POLH, OR12D2, PCDHB17P, HLA-DOA, BZW2, AGPAT1, PDCD1LG2, USP49, GTF3C5, PRAMEF12, CHRNE, GBX2, TNFRSF9, ZMYM4, EHMT1, NF2, TSPY1, SKIC3, DNAH2,
CASP5, DST, MAU2, KRT84, RS1, DUSP26, CADPS, INTS14, ATF2, FRS3, RPS25, PRIM2, KIAA0408, RGR, TAS2R8, AVP, ZNF484, ZNF280B, APBA3, ZFP64, OR52A1, UBE2D1, HECW1, L2HGDH, TBL1Y,
CACNA1I, MKRN3, APPL1, LOC100287483, ACOXL, KCNK13, BPHL, EHMT2, AMELX, OR7C2, ZNF407, GP6, NR2F6, CCL24, MBTD1, RPA4, RTEL1, PDGFRB, BRSK2, LPAR2, FRAS1, TCP10L, FLJ11292, PDE6C, HLA-DRB4,
GPR85, RNF216, TIMM9, LOC100130741, CTDP1, TNP2, ZNF623, TRMT9B, MINAR1, TRIM32, CAPN11, MTNR1A, SCN4A, RBMS2, GARS1, SLC38A2, IQCK, CTDNEP1, ACHE, KLF12, ATP5MC2, APAF1, DUS4L, ZSCAN26, PPP1R3A,
TRIO, NHP2, DDR1-DT, KRTAP1-3, ID2B, SEC24D, ATOH1, RAC1, KIF13A, ZNF322P1, IMPG1, NPHP1, MYT1, C1QL1, LOC647070, ATAT1, SNTA1, PHC3, LRRC37BP1, CD101, DCLK2, SGPL1, CYRIB, MT1HL1, HIGD2A,
WDR18, GADD45GIP1, CEP55, RPS14, SLC9A7, KIF24, UBE2D4, SNX29P2, DPYSL4, FZD8, TACR2, TAS2R7, H2AP, MBOAT7, NSUN7, EIF1B, ZNF674, KCNAB3, RRN3P1, LINC00260, ALDOAP2, FAM204A, MYOD1, PRSS53, BBLN,
ADAM20, PTPRJ, IGKV1D-8, GABRR1, SAMD4A, FAM224A, IFNA5, ATG12, TMCC1, ONECUT1, CXCR1, VCL, GDNF, IL11, YIPF4, REEP2, ELOVL5, CFAP46, ZNF85, GRM8, FAM186A, ZNF471, DYNC1I2, CASQ1, TRPC3

Gene list: NTRK1 knockdown 96h MCF7
